Gene set: GALK1
Species: Homo sapiens
Database: Harmonizome dataset LINCS L1000 CMAP CRISPR Knockout Consensus Signatures
Description: galactokinase 1. Galactokinase is a major enzyme for the metabolism of galactose and its deficiency causes congenital cataracts during infancy and presenile cataracts in the adult population. [provided by RefSeq, Jul 2008] (NCBI Entrez Gene Database, 2584)
Link: https://ncbi.nlm.nih.gov/gene/2584
Set type: gene perturbation
Association: gene-gene associations by differential expression of gene A following perturbation of gene B
Measurement: gene expression by L1000 assay

Increased expression (250):
TXNDC9, MAP7, TGFBI, LSM5, DLK1, CLU, PHACTR2, QPCT, SORL1, AGT, ESR1, ATP8A1, PCP4, MBL2, CLDN3, UCP2, CDH2, NAV2, CXCL14, DACH1, LGR4, CD36, PON2, IGFBP2, BIRC2,
WT1, EPHX1, ABCB1, SELENOP, TMEM131, SLC25A13, SLC30A1, GRIA2, TENT5A, H2AX, DHCR7, TCTA, IL1R1, VCAM1, PEG3, RNF167, MAD1L1, CPS1, CST3, TFF3, CKS2, EFNB2, CCNB1, SLCO1B3, MANSC1,
XYLT1, ZBTB18, TYROBP, AMACR, APMAP, ELAPOR1, PIK3R1, TIMM8B, LRRC17, SRD5A1, MATN2, KCNE4, SCGB2A1, RAP2A, IL6R, SLC22A4, POR, SNRPG, NNMT, PUF60, PSMD14, CGA, EPHA4, RNASE1, MAP4K4,
SCGB1D2, YAP1, BIN1, CHN2, PDGFD, GALNT6, AQP1, GTPBP8, EXPH5, GALNT1, EPB41L4B, SLC20A1, UBL3, ENPP1, ZBTB10, RGS1, ORC4, MARCKSL1, TUBA4A, SLC46A3, DEPTOR, OLFM4, CNNM3, SERPIND1, PROM1,
PPFIA1, SLC39A8, TUBB4B, AVL9, YTHDF1, MLLT11, CPB1, CAB39, ZBTB38, PLEKHB1, RAB1B, TFPI2, INPP5A, ATG2A, SPINK4, ECE1, LGR5, ADRA2A, PPIF, ITGAV, VEGFA, NOTCH2NLA, SLC44A4, RAI2, PIGT,
PRPF40A, SAMSN1, ISG15, IL20RA, IRAK1, LONP2, C1QB, RETREG2, RAB32, MCF2L, ARB2A, AQP3, AHR, GPR183, STAG2, PPM1H, RAP1GAP2, STARD7, NPM3, SMARCA1, MYLIP, CLGN, S100P, UBR4, LRP2,
NCALD, UBR7, ST6GALNAC5, CLEC7A, CYFIP2, SCGB2A2, TM7SF2, SMC1A, HMGB3, FAM162A, TCEAL1, PRKACB, PLXNC1, CD320, FOSL2, SETD6, TRIM44, PFDN4, PIP, CST7, QPRT, MYCL, NR2F1, BAD, LMAN2L,
NUSAP1, ING3, IGFBP4, DNAJB14, KMT5B, KRT18, CHMP4A, SCAND1, SYNJ2, EXOC3, BIK, UGT2B28, PPP2R5E, SOWAHC, VDAC1, TMEM126B, GNAS, CHKA, RAPSN, NDP, GNG11, RUNX3, MFAP3L, HSDL2, FAXDC2,
SC5D, KIF5B, BTBD3, ATP5F1E, KCND3, TNFAIP3, HMGCS2, C11orf71, ODC1, GPR18, SNAP29, ADGRA3, TOX3, NSDHL, OXTR, CPE, PDPK1, PURA, TM4SF1, FABP1, MINK1, DYNC1LI2, NDUFB2, ATP6AP1, MB,
DKFZP586I1420, ENC1, ZNF331, PLOD2, IRX5, NIBAN1, FKBP10, CHIC2, MGAT4A, ARMCX6, TSN, LAPTM4B, AKR1B1, AKAP7, SLC25A11, GLIPR1, CDK17, AMBP, LOC283683, HSPA2, CYP2A6, MTMR2, CADM1, COXFA4, ARPC4

Decreased expression (250):
S100A8, CAV1, EFEMP1, S100A7, CAV2, MGP, PWP1, RGCC, ID3, PDE4B, KRT14, S100A9, ACTA2, MME, CLDND1, TNFSF10, GNPTAB, POSTN, KRT17, COL15A1, CA12, CA2, CXCL10, ALDH1A3, IVNS1ABP,
HSPA8, GRB7, LAMP3, MZB1, CSRP3, FLI1, SAV1, PMM2, KRT13, FXYD3, CD40, H1-10, SPINK1, LTA4H, TMEM45A, CD200, GBP2, TM4SF4, NUDT11, JCHAIN, SLAMF7, RAB25, YBX3, CTSK, CDK14,
APOD, CYP26B1, FEZ1, MAL, COCH, CSRP2, MDFIC, RSL1D1, DDR2, DRAM1, MXRA5, SPRR3, UBE2J1, RARRES1, FXYD5, SERPINB5, CHST15, THBS2, ME2, SPRR1B, SYNE3, CRYBG1, CRCT1, XPO7, CASP10,
ZFP36L2, APOL2, PI3, EMP1, RHCG, CRABP2, KRT5, GLTP, CYP1B1, CHRDL1, BPHL, GABBR1, CYP27B1, SERPINB9, CTDSPL, SDC1, GIMAP4, WNK1, POLE2, CMAHP, CFH, SET, RPL14, FKBP11, DCN,
MEF2C, COG5, CCN2, SULT1C2, PODXL, FKBP4, DEPP1, UQCRC2, FABP4, NRN1, BMAL2, STOM, DAPK1, KRT15, INAVA, TIMP3, CD44, PBX3, RCAN2, ATP6V0A4, SOD2, TNFAIP2, IGSF3, EMCN, CIAO3,
UCHL1, DPYD, SERPINB3, C1R, IL15RA, LTBP2, NPEPL1, HILPDA, SLC7A7, C14orf132, LAMA4, COX7A1, CFD, ANXA2P2, EXT1, ARNT2, BLTP2, IPO7, GPRC5A, TPM2, DKK1, ADM, CDC42SE1, AHNAK, CEP15,
UMOD, FXYD2, GSDMB, SPRR1A, FLT1, SNAPC3, ZNF207, MNAT1, ALDOB, CA9, NCF2, EAF2, TFAP2C, CHIT1, NCK1, IFI27, HOXB7, TBC1D31, SLC1A1, GSPT2, ASS1, CRELD2, ARID5B, TAGLN2, PAPSS2,
TMEFF1, MDK, LAMTOR5, RBBP4, ANKS1B, SMCO4, MMP11, RADX, SIRPA, IRF1, LCP1, FN1, DNAJA1, TRAM1, OGT, SULF1, FABP5, PENK, NID1, PIEZO1, EZR, DLST, EMC2, DDIT4, S100A2,
NT5E, RTCA, BPGM, TRAPPC3, PCOLCE2, KIFAP3, CD59, KDM5D, C1S, LAD1, GABRP, AK2, ARG2, PCSK1N, ZNF277, RBM3, SCN3A, CRK, AKR1B10, MACROH2A2, CXCL9, FAM3C, MIA, ANGPT2, UBB,
GIMAP6, TBL1XR1, CALML3, SPATS2, ATP1A1, TMED9, ACTG2, UBXN7, HNRNPA0, CKAP4, ADH1B, CSTA, PKP1, NUDT2, CAPNS1, RAB1A, TYMP, POU2AF1, AEBP1, ARHGEF10, ATF3, HSPA1A, COL6A1, TSPAN8, ATF4
